Organism: Homo sapiens
Source: DSigDB
Evidence: expression signature from Connectivity Map microarrays

Up in MCF7 cells (41):
- GDF15 (growth differentiation factor 15)
- H2AC7 (H2A clustered histone 7)
- H3C2 (H3 clustered histone 2)
- H4C6 (H4 clustered histone 6)
- H4C12 (H4 clustered histone 12)
- H4C13 (H4 clustered histone 13)
- H4C15 (H4 clustered histone 15)
- ATF3 (activating transcription factor 3)
- IRF1 (interferon regulatory factor 1)
- KLF6 (KLF transcription factor 6)
- H3C7 (H3 clustered histone 7)
- PHLDA1 (pleckstrin homology like domain family A member 1)
- H4C4 (H4 clustered histone 4)
- TNFAIP3 (TNF alpha induced protein 3)
- H4C5 (H4 clustered histone 5)
- H3C12 (H3 clustered histone 12)
- SLC7A11 (solute carrier family 7 member 11)
- H4C16 (H4 histone 16)
- H4C3 (H4 clustered histone 3)
- PMAIP1 (phorbol-12-myristate-13-acetate-induced protein 1)
- H4C14 (H4 clustered histone 14)
- H4C11 (H4 clustered histone 11)
- H4C1 (H4 clustered histone 1)
- MAFF (MAF bZIP transcription factor F)
- H4C9 (H4 clustered histone 9)
- DDIT4 (DNA damage inducible transcript 4)
- H3C11 (H3 clustered histone 11)
- H4C2 (H4 clustered histone 2)
- H3C10 (H3 clustered histone 10)
- H3C8 (H3 clustered histone 8)
- H3C6 (H3 clustered histone 6)
- BHLHE40 (basic helix-loop-helix family member e40)
- H3C3 (H3 clustered histone 3)
- EGR1 (early growth response 1)
- FOS (Fos proto-oncogene, AP-1 transcription factor subunit)
- JUN (Jun proto-oncogene, AP-1 transcription factor subunit)
- H3C4 (H3 clustered histone 4)
- H4C8 (H4 clustered histone 8)
- DDIT3 (DNA damage inducible transcript 3)
- H3C1 (H3 clustered histone 1)
- DUSP1 (dual specificity phosphatase 1)

Down in PC3 cells (2):
- ATF5 (activating transcription factor 5)
- CYP1B1 (cytochrome P450 family 1 subfamily B member 1)

Up in PC3 cells (58):
- ATF3 (activating transcription factor 3)
- BIRC3 (baculoviral IAP repeat containing 3)
- C1orf116 (chromosome 1 open reading frame 116)
- CCNG2 (cyclin G2)
- CDKN1A (cyclin dependent kinase inhibitor 1A)
- CTH (cystathionine gamma-lyase)
- CXCL2 (C-X-C motif chemokine ligand 2)
- CXCL3 (C-X-C motif chemokine ligand 3)
- CXCL8 (C-X-C motif chemokine ligand 8)
- DDIT3 (DNA damage inducible transcript 3)
- DDIT4 (DNA damage inducible transcript 4)
- DENND3 (DENN domain containing 3)
- DNAJB9 (DnaJ heat shock protein family (Hsp40) member B9)
- ENO1 (enolase 1)
- ERAP1 (endoplasmic reticulum aminopeptidase 1)
- GFPT1 (glutamine--fructose-6-phosphate transaminase 1)
- H4C1 (H4 clustered histone 1)
- H4C11 (H4 clustered histone 11)
- H4C12 (H4 clustered histone 12)
- H4C13 (H4 clustered histone 13)
- H4C14 (H4 clustered histone 14)
- H4C15 (H4 clustered histone 15)
- H4C16 (H4 histone 16)
- H4C2 (H4 clustered histone 2)
- H4C3 (H4 clustered histone 3)
- H4C4 (H4 clustered histone 4)
- H4C5 (H4 clustered histone 5)
- H4C6 (H4 clustered histone 6)
- H4C8 (H4 clustered histone 8)
- H4C9 (H4 clustered histone 9)
- HDAC9 (histone deacetylase 9)
- HERPUD1 (homocysteine inducible ER protein with ubiquitin like domain 1)
- HSP90B1 (heat shock protein 90 beta family member 1)
- HSPA5 (heat shock protein family A (Hsp70) member 5)
- ICAM1 (intercellular adhesion molecule 1)
- IL33R (interleukin 33 receptor)
- IL6 (interleukin 6)
- IRF6 (interferon regulatory factor 6)
- KDM7A (lysine demethylase 7A)
- KLHL24 (kelch like family member 24)
- MMP13 (matrix metallopeptidase 13)
- NIBAN1 (niban apoptosis regulator 1)
- PTGS2 (prostaglandin-endoperoxide synthase 2)
- RGS4 (regulator of G protein signaling 4)
- RHEB (Ras homolog, mTORC1 binding)
- RNASE4 (ribonuclease A family member 4)
- SDF2L1 (stromal cell derived factor 2 like 1)
- SERPINB2 (serpin family B member 2)
- SIKE1 (suppressor of IKBKE 1)
- SLC7A11 (solute carrier family 7 member 11)
- SQSTM1 (sequestosome 1)
- STC1 (stanniocalcin 1)
- STC2 (stanniocalcin 2)
- TFPI (tissue factor pathway inhibitor)
- TMEM50B (transmembrane protein 50B)
- TNFAIP3 (TNF alpha induced protein 3)
- TRIB3 (tribbles pseudokinase 3)
- WIPI1 (WD repeat domain, phosphoinositide interacting 1)

Compound: quinisocaine
